# Mapk8 KO mouse GSE7648 sample 558

Organism: Mus musculus
Source: Enrichr library Gene Perturbations from GEO
Set type: genes differentially expressed after knockdown, knockout, mutation or overexpression of the named gene
Resource: http://www.ncbi.nlm.nih.gov/geo/

Up-regulated or higher (370):
Abca8a, Abcd3, Acadvl, Acat1, Aco2, Acsl4, Acsl5, Actn4, Actr2, Adipor2, Afm, Afp, Akr1a1, Akr1c12, Akr1c13, Akr1d1, Aldh1a1, Aldh1a7, Angptl3, Angptl4, Ap3m1, Apoa4, Apoc2, Aqp8, Asah1,
Atox1, Atp5f1a, Atp5f1b, Atp5f1d, Atp5mc3, Atp5me, Atp5mf, Atp5mj, Atp5pb, Atp5pd, Atp5po, Atp6v0c, Atp6v0e, BC004004, BC021614, BC031181, Bcap31, Bckdha, Bdh1, Bkgd, Blvrb, Bsg, Bst2, C1ra, C1s1,
C4bp, Cald1, Calm2, Calr, Capns1, Cbr1, Ccdc142, Ccng1, Cct2, Cd1d1, Cd81, Cdc123, Cdc34, Cdkn1a, Cebpa, Cela1, Ces1d, Ces1f, Ces2e, Cfhr1, Cfi, Cfl1, Chchd2, Chchd2l2, Chdh,
Chka, Chpt1, Clpx, Cltc, Cnbp, Copz1, Cox4i1, Cox5b, Cox6a1, Cox6b1, Cox7a2, Cox8a, Creld2, Cs, Csad, Cstb, Cth, Ctsb, Ctsc, Ctsd, Cyb5b, Cyb5r3, Cyc1, Cyp2a5, Cyp2b9,
Cyp2c68, Cyp2c70, Cyp3a11, Cyp3a13, Cyp3a25, Cyp3a41b, Cyp4a12a, Cyp4a14, Cyp4v3, Cyp8b1, Dazap2, Ddc, Decr1, Defb1, Dhcr24, Dhrs4, Dnaja1, Dnase2a, Dynll1, Ech1, Ehhadh, Lbp, Ei24, Eif3k, Eno1, Eno1b,
Ephx1, Erdr1x, Ermp1, Esd, Etfb, Ethe1, F11, Fads2, Fau, Fbp1, Fbxo8, Fdps, Fis1, Fmo1, Fmo5, Ftl1, Fxyd1, G6pc1, Gapdh, Gbe1, Gclc, Gclm, Gde1, Rgs16, Gk, Gldc,
Glud1, Cycs, Gm10221, Gm10335, Gm13430, GM20253, Gm2a, Gm5526, Gm6788, Gm7334, Golga7, Got2, Gpi1, Gpx4, Grhpr, Grn, Grpel1, Gsta1, Gsta2, Gsta4, Gstk1, Gstm1, Gstm3, Gstm4, Gstp1,
H19, H1f2, H2-T23, H2ac18, H2bc13, H2bc4, H3c14, H3f3a, H3f3b, H3f5, H4c3, Hadh, Hadha, Hadhb, Hagh, Higd2a, Hmgcl, Hmgcs1, Hmgn2-ps1, Hpgd, Hsd17b11, Hsd17b4, Hsd17b6, Hsp90aa1, Hsp90b1,
Hspb1, Iah1, Idh1, Ifi44, Ifih1, Ifit1, Ifit3, Ifitm2, Ifitm3, Igtp, Iigp1, Irf7, Isg15, Kcnk1, Khk, Mpp1, Lamp1, Lgals1, Lgals3bp, Lgals9, Litaf, LOC100503721, LOC630855, Lpl, Ly6a,
Lypla1, M6pr, Mbl2, Mdh2, Micos10, Mlf2, Mmadhc, Mrpl27, Mrpl30, Psap, Mttp, Myl6, Nbr1, Ndufa1, Ndufa13, Ndufa8, Ndufa9, Ndufb11, Ndufb8, Ndufb9, Ndufc1, Ndufs3, Ndufs7, Ndufv1, Neat1,
Nedd8, Nipsnap3b, Nr0b2, Oas1a, Osgin1, Ostc, Pcbd1, Pcbp1, Pctp, Pdhb, Pepd, Pfn1, Pgam1, Pgm2, Plin2, Pmpcb, Pnp, Pnpo, Pomp, Ppia, Ppib, Ppp1ca, Prdx1, Prdx3, Prdx5,
Prg4, Psma2, Psma4, Psma5, Psmb3, Psmb4, Psmb6, Psmb7, Psmc2, Psmd2, Psme1, Psme2, Psme4, Pxmp4, Rab7, Raet1a, Rbbp7, Rdh9, Rfk, Rnaset2a, Rnf128, Rnf181, Rnf5, Rpl13a, Rpl19,
Rpl23a, Rpl28, Rpl31-ps12, Rpl41, Rpl6, Rplp1, Rplp2, Rps16-ps2, Rps27l, Rps5, Rsad2, Rtn3, Rtn4, Saa3, Sap18b, Sar1b, Sds, Cd36, Sdhb, Sdhd, Serpine1, Serping1, Sft2d1, Sigmar1, Slc16a1,
Slc22a29, Slc25a13, Slc25a20, Slc25a5, Slc40a1, Snx3, Sqstm1, Ssr2, St6gal1, Stbd1, Sucla2, Suclg1, Taldo1, Me1, Tecr, Tfg, Tgoln1, Tgtp1, Timm13, Tkfc, Tm4sf4, Tma7, Tmco1, Tmem147, Tmem176a,
Tmem176b, Tmsb4x, Tpi1, Trap1, Tstd1, Tuba1b, Ubb-ps, Ube2g1, Ubxn1, Ugdh, Ugt2b34, Uqcrc2, Uqcrfs1, Usp18, Vcp, Vdac2, Vnn3, Zmpste24

Down-regulated or lower (230):
0610005C13Rik, 1200015M12Rik, 1200016E24RIK, 2010003K11Rik, 3930401B19Rik, Aadat, Aass, Abhd14b, Acat3, Aco1, Acox1, Acsl1, Actg1, Agmat, Agxt, Ahcy, Ahsg, Akr1c6, Alas2, Alb, Aldh2, Aldh6a1, Ang, Apoa1, Apoa2,
Apoa5, Apoc1, Apoc4, Apoe, Apom, Apon, Ass1, Tat, Atf5, BC089597, Bhmt2, Btg2, C8a, C8b, C9, Cbs, Cd302, Cdo1, Ces1c, Ces2c, Ces3b, Cideb, Cish, Clec4f, Col18a1,
Comt, Cpn2, Cpne3, Cps1, Cyb5a, Cyp1a2, Cyp27a1, Cyp2c23, Cyp2c37, Cyp2c50, Cyp2c54, Cyp2d26, Cyp2e1, Cyp2f2, Cyp4a10, Cyp4f15, Cyp7b1, Decr2, Dio1, Gpt, Dpyd, Dusp6, E430024C06RIK, Ebp, Eef1a1,
Egr1, Eif4a2, Errfi1, Eva1a, Fabp1, Fads1, Fah, Fam107b, Fdx1, Fetub, Fgb, Fgg, Fgl1, Ftcd, Fth1, Gadd45g, Gc, Gjb2, Glul, Gm13363, GM19558, Gm4076, Gm4354, Gnmt, Gpcpd1,
Gpx1, Gstz1, Gulo, Haao, Hal, Hamp, Herpud1, Hgd, Hhex, Hpd, Hpx, Hsd3b5, Hsd3b7, Hspa5, Hspd1, Igfbp1, Igfbp2, Inmt, Itih1, Itih4, Krt18, Krt8, Kyat3, Lap3, Lect2,
Lifr, Lrg1, Mbl1, Mcm10, Msra, Msrb1, Mt1, Mt2, Mtss1, Mug1, Mug3-ps, Mup10, Mup7, Nat8f1, Nat8f2, Ndrg2, Nnmt, Noct, Hrg, Nudt7, Oat, Orm1, Otc, Pah, Pbld1,
Pck1, Pcnp, Pdcd4, Pdia3, Phlda1, Phyh, Pigr, Plg, Plk3, Pls3, Rbp4, Pon1, Prdx6, Prodh, Ptp4a1, Pzp2, Qdpr, Rarres2, Rcan1, Rcl1, Reep6, Retreg1, Rgn, Rnase4, Rnd3,
Rnf103, Rpn1, Rps3a1, S100a10, Saa1, Saa2, Saa4, Saraf, Sardh, Sdc4, Selenop, Sephs2, Serpina1a, Serpina1b, Serpina1c, Serpina3k, Serpina6, Serpinc1, Serpinf1, Serpinf2, Sgk2, Slc10a1, Slc22a1, Slc22a30, Slc25a15,
Slc27a2, Slc27a5, Slc38a2, Slc38a3, Slc38a4, Slco1a1, Sord, Srebf1, Stard10, Stard4, Stard7, Sult1a1, Tex2, Tmem14c, Tmem205, Tob1, Trp53inp1, Ttc39c, Ttr, Ugt2a3, Ugt2b1, Ugt2b37, Ugt2b38, Ugt3a2, Uox,
Upp2, Vsig4, Wfdc21, Xbp1, Zfp36l1

Study: GSE7648
